# TAAR8 knockdown 96h A549

Organism: Homo sapiens
Source: Enrichr library L1000 Kinase and GPCR Perturbations
Set type: genes differentially expressed after knockdown, knockout, mutation or overexpression of the named gene
Resource: https://clue.io/

Up-regulated or higher (300):
ACO2, ACTR5, ADAM3A, ADAMTS12, ADAP1, AGAP2, ALPK1, ANGPTL8, APOL6, ARHGEF15, ART1, ASB8, ASIC2, ATP5F1D, ATP6V1B1, ATP6V1E1, ATXN8OS, BAZ2A, BFSP2, BMPR2, BRIX1, BTF3P11, C19orf73, C1orf116, CA7,
CACNA1H, CACNG2, CADM3, CAMK2A, CCDC33, CCDC40, CCDC87, CCL25, CCR4, CD22, CD2BP2, CD80, CDC5L, CDKL5, CEP41, CFAP74, CHAT, CHRNA4, CHST4, CLTCL1, CMTR1, CNTFR, COLEC12, COPS4, CRACDL,
CRHR2, CRLF2, CRTAC1, CRYBB2, CSNK1G1, CTAG2, CYSLTR1, DGCR2, DIO2, DISC1, DMWD, DOT1L, EFNB1, EFNB3, ELL, EMX1, EPB41L4A, EPS15L1, ERN1, ETV6, F11R, FAM90A1, FAP, FARS2, FBXL18,
FBXL8, FCGR2C, FDPS, FGF22, FILIP1L, G6PC2, GABRD, GAST, GBX1, GFOD2, GHRHR, GNAT1, GNRH2, GPR161, GPR162, GPR21, GRAP2, GRIN1, H2BC21, H3-4, H4C7, H6PD, HAMP, HBBP1, HHLA1,
HOXA6, HPCA, HRH3, HSD3B2, HTR3B, HTR4, HUS1, HYI, IDS, IFNA7, IFNA8, IGSF9B, IL25, IL2RG, IL36R, INHA, INHBC, INSRR, INTS1, IQGAP1, IQSEC2, ITSN1, IVD, JAK3, JPH2,
KATNIP, KCNA6, KCNH6, KCNJ5, KCNQ3, KCNS1, KCTD20, KIR2DS3, KLHL22, KLRG1, KRT32, KRTAP5-9, LDOC1, LILRA5, LINC01565, LLGL1, LMX1B, LOC100130741, LOC100272228, LOC100287387, LOC100507619, LOC92249, LZTS1, MAP2K7, MAPK11,
MAPKAPK5-AS1, MASP1, MC1R, MC3R, MECP2, MED20, MED22, MGC2752, MGC4859, MIER2, MIR622, MLLT1, MMP17, MRPS18A, MRS2, MTNR1A, MTOR, MTRF1L, MUM1, MYH7, NAGA, NCDN, NDUFV2, NEU3, NEUROD6,
NME5, NOP14-AS1, NPFF, NPHP4, NR2F6, NR5A1, NTN3, OCM2, OPRK1, OR10H3, OR12D2, OR2B2, OR2F1, OR7C1, OSBPL10, P2RY4, PAAF1, PAK5, PAX3, PAX7, PCDHA5, PCDHB17P, PDE4A, PDE8B, PDX1,
PLA2G1B, PNMA8A, PNPLA2, PODNL1, POU4F2, PPIL2, PPL, PPP1R37, PPP2R5E, PRAMEF10, PRAMEF11, PRAMEF12, PRKCB, PRLH, PRPH2, PRY, PTPRU, RARS1, RASGRF1, RBM41, RCVRN, RGS6, RHO, RPUSD2, RSU1,
RUSC2, S100A5, S1PR2, SCAI, SCNN1A, SHH, SIGLEC6, SIGLEC9, SIX5, SLC10A2, SLC17A7, SLC2A6, SLC35E1, SLC39A9, SLC7A10, SMAD3, SPAG8, SPIN2A, SPTB, SRF, SRP14, STON1, SYT5, TAB1, TAF1C,
TASL, TBX10, TBX6, TCP10L, TEX13B, TF, THPO, THRA, TMEM74B, TMEM8B, TOM1L2, TRHR, TRIM21, TRIM46, TRIP11, TRMU, TRPC2, TRPM1, TSNAXIP1, TTC12, TTC22, TTC38, TTLL5, TUBA3C, TUBA8,
TXNIP, UBE2L3, UBFD1, UBTD1, ULK2, UPK2, UROD, USP22, VENTX, VPS28, WHRN, WNT6, WWC3, YIPF4, ZBTB22, ZC3H7B, ZKSCAN3, ZKSCAN5, ZNF205-AS1, ZNF335, ZNF355P, ZNF613, ZNF682, ZNF768, ZNF778

Down-regulated or lower (300):
AARS1, ABCA12, ACSM1, ADGRE1, ADM, ADRB3, AGFG1, AKR1B1, ALDH8A1, ANXA7, AP1G2, APPBP2, APTX, ARHGAP10, ARIH2, ARL2, ARPC5, ARRB1, ASH2L, ASPH, ATG101, ATMIN, ATP1B1, ATP2A1, ATP5MC1,
ATP5ME, ATP6AP1, ATP6V0C, ATP8A2, ATXN3, AURKAIP1, AVL9, AXL, BCORL1, BIRC5, BMPR1B, BRWD1, BUB1, CAB39, CACYBP, CAD, CAPZA2, CASP2, CAV2, CCDC85B, CCDC9, CCDC93, CCNT2, CD320, CD81,
CDV3, CELSR3, CENPI, CENPT, CEP76, CHST11, CHST8, CHTOP, CKAP5, CNIH1, CNOT9, COASY, COL17A1, COX5A, COX8A, CPLX2, CRY1, CUL4A, CYLC1, CYTH1, DBR1, DCTN2, DCTPP1, DDX18, DDX28,
DDX54, DIMT1, DOK4, DYRK1A, DZANK1, EEF1A2, EIF2B1, EIF3F, EIF3K, EIF4G2, EIF5, ELOA, ELOVL1, ERCC6L, EXOG, EXOSC10, EXOSC2, FASTKD4, FAU, FH, FPR2, FTSJ1, GAA, GABPB1, GAK,
GFM1, GLRX5, GOLGA7, GRB14, GTF2H1, HKDC1, HLCS, HMGCR, HNRNPDL, HNRNPF, HNRNPK, HSPA9, HSPB1, IARS1, IER3, IFIT5, ITGB5, ITPA, ITSN2, KCNC2, KIF18A, KREMEN2, KRT1, KRT81, LANCL2,
LGALSL, LIMD1, LOC399904, LOC81691, LRPPRC, LRRFIP2, LSM3, MAB21L4, MAK16, MAP3K14, MAP6D1, MAPKAPK2, MAX, MCUR1, MDM4, MED27, MEP1A, MEX3C, MLST8, MLX, MNMIP1, MON2, MRPS12, MRPS14, MRPS34,
MSL2, MTMR14, MYD88, MYDGF, MYOC, NAA16, NACA2, NCBP1, NDUFA9, NDUFAF5, NEDD4, NIPSNAP1, NME1, NOC4L, NOP10, NPTX2, NSMAF, NT5M, NUP205, NUP54, OCRL, ORC2, OXA1L, OXSR1, PACS2,
PAK2, PAK4, PALS1, PC, PDE6G, PDGFRB, PDHX, PDIA2, PDSS1, PELI2, PEPD, PFKFB3, PFN1, PGAP6, PIK3R4, PIWIL1, PLA2G3, PLK4, PLSCR4, POLR2D, POLR2L, POP5, PPIB, PPP1R8, PPP3R1,
PRKN, PRKY, PRM2, PROCR, PROSER1, PRPF3, PRPSAP2, PSMB4, PSMG2, PTGES, PUF60, RAB3B, RAB3IL1, RABL3, RAN, RASGRP2, RBBP4, RBM5, RIF1, RNF126, RNF141, RNMT, RPL14, RPL39, RPS23,
RRP1B, RUVBL2, S100PBP, SARAF, SCGN, SELE, SEPHS1, SFRP5, SLC25A40, SLC25A46, SLC2A1, SLC2A8, SLC35B1, SLCO4A1, SMARCD1, SMURF1, SMYD5, SNRNP200, SNRNP27, SON, SP3, SPAG5, SPTBN1, SRM, SRSF3,
SRSF7, SSTR1, STAT5A, STK11, STOML2, STUB1, SYNE1, SYT1, TAF15, TCF15, THOC1, TIMELESS, TIMM23, TIPIN, TLK1, TLR6, TM9SF4, TMEM186, TMEM209, TNIP3, TOP2A, TRA2B, TRAF2, TRAF6, TRAPPC3,
TRIM37, TSPAN3, TUBA4B, TYMS, UBOX5, UBR7, UCHL1, UFM1, UMPS, UQCC1, USP39, UTP20, VIM, VPS26A, VPS26C, VTI1B, WDR43, WEE1, WTAP, XPO1, YY1AP1, ZNF282, ZNF408, ZNHIT3, ZWINT
